Organism: Homo sapiens
Source: Harmonizome dataset LINCS L1000 CMAP Chemical Perturbation Consensus Signatures
Set type: small molecule perturbation
Association: gene-small molecule associations by differential expression of gene following small molecule perturbation
Measurement: gene expression by L1000 assay

Increased expression (2):
SNAP25, CNTNAP2

Decreased expression (3):
HMG20B, RBM34, CASP2

Gene set: styrene
A vinylarene that is benzene carrying a vinyl group. It has been isolated from the benzoin resin produced by Styrax species. (Chemical Entities of Biological Interest Ontology, CHEBI_27452)
